MGS628 Human old vast lat trained v sedentary GSE9103
Homo sapiens, Enrichr library SysMyo Muscle Gene Sets

Study: GSE9103
Set type: genes differentially expressed in disease samples or models against controls
Resource: http://sys-myo.rhcloud.com/

Down-regulated or lower (8):
- CNST (consortin, connexin sorting protein)
- UBTD1 (ubiquitin domain containing 1)
- H2BC7 (H2B clustered histone 7)
- DDIT4 (DNA damage inducible transcript 4)
- G3BP2 (G3BP stress granule assembly factor 2)
- LOXL4 (lysyl oxidase like 4)
- AFAP1L1 (actin filament associated protein 1 like 1)
- BCL6 (BCL6 transcription repressor)
